# fluoxetine-5356

Organism: Homo sapiens
Source: Harmonizome dataset CMAP Signatures of Differentially Expressed Genes for Small Molecules
Set type: small molecule perturbation
Association: gene-small molecule associations by differential expression of gene following small molecule perturbation
Measurement: gene expression by microarray

Increased expression (99):
- ACSL4 (acyl-CoA synthetase long chain family member 4)
- AGT (angiotensinogen)
- AHI1 (Abelson helper integration site 1)
- APOC1 (apolipoprotein C1)
- APOL2 (apolipoprotein L2)
- ARC (activity regulated cytoskeleton associated protein)
- ARHGEF12 (Rho guanine nucleotide exchange factor 12)
- ARL2BP (ARF like GTPase 2 binding protein)
- ATF3 (activating transcription factor 3)
- BAIAP2 (BAR/IMD domain containing adaptor protein 2)
- BHLHE40 (basic helix-loop-helix family member e40)
- CACNB3 (calcium voltage-gated channel auxiliary subunit beta 3)
- CACTIN (cactin, spliceosome C complex subunit)
- CCNG2 (cyclin G2)
- CDC42EP2 (CDC42 effector protein 2)
- CDKN2A (cyclin dependent kinase inhibitor 2A)
- CES3 (carboxylesterase 3)
- CHKB (choline kinase beta)
- CHPF2 (chondroitin polymerizing factor 2)
- CYP1A1 (cytochrome P450 family 1 subfamily A member 1)
- DDIT3 (DNA damage inducible transcript 3)
- DDIT4 (DNA damage inducible transcript 4)
- DNAJB9 (DnaJ heat shock protein family (Hsp40) member B9)
- DNMT3A (DNA methyltransferase 3 alpha)
- DUSP1 (dual specificity phosphatase 1)
- DUSP10 (dual specificity phosphatase 10)
- DUSP4 (dual specificity phosphatase 4)
- EGR1 (early growth response 1)
- EGR3 (early growth response 3)
- ENTREP1 (endosomal transmembrane epsin interactor 1)
- EPB41L1 (erythrocyte membrane protein band 4.1 like 1)
- FOS (Fos proto-oncogene, AP-1 transcription factor subunit)
- FOSB (FosB proto-oncogene, AP-1 transcription factor subunit)
- FOSL1 (FOS like 1, AP-1 transcription factor subunit)
- FOSL2 (FOS like 2, AP-1 transcription factor subunit)
- FRMD4B (FERM domain containing 4B)
- GADD45G (growth arrest and DNA damage inducible gamma)
- GDPD5 (glycerophosphodiester phosphodiesterase domain containing 5)
- H2BC11 (H2B clustered histone 11)
- HEG1 (heart development protein with EGF like domains 1)
- HRK (harakiri, BCL2 interacting protein)
- HSD17B7 (hydroxysteroid 17-beta dehydrogenase 7)
- IFIT1 (interferon induced protein with tetratricopeptide repeats 1)
- IKZF5 (IKAROS family zinc finger 5)
- IL1RAPL2 (interleukin 1 receptor accessory protein like 2)
- INHBA (inhibin subunit beta A)
- INSIG1 (insulin induced gene 1)
- INSR (insulin receptor)
- JUN (Jun proto-oncogene, AP-1 transcription factor subunit)
- JUND (JunD proto-oncogene, AP-1 transcription factor subunit)
- KANSL1L (KAT8 regulatory NSL complex subunit 1 like)
- KDM5A (lysine demethylase 5A)
- KLF2 (KLF transcription factor 2)
- KLF3 (KLF transcription factor 3)
- KLF6 (KLF transcription factor 6)
- LAMA3 (laminin subunit alpha 3)
- LGALS3BP (galectin 3 binding protein)
- LPIN1 (lipin 1)
- LRRC61 (leucine rich repeat containing 61)
- MAFF (MAF bZIP transcription factor F)
- MMP25 (matrix metallopeptidase 25)
- MT1F (metallothionein 1F)
- MVD (mevalonate diphosphate decarboxylase)
- MYCL (MYCL proto-oncogene, bHLH transcription factor)
- NEDD4L (NEDD4 like E3 ubiquitin protein ligase)
- NEDD9 (neural precursor cell expressed, developmentally down-regulated 9)
- NF2 (NF2, moesin-ezrin-radixin like (MERLIN) tumor suppressor)
- NFKBIB (NFKB inhibitor beta)
- OASL (2'-5'-oligoadenylate synthetase like)
- PAX5 (paired box 5)
- PCNX1 (pecanex 1)
- PHLDA1 (pleckstrin homology like domain family A member 1)
- PPP6R2 (protein phosphatase 6 regulatory subunit 2)
- PRR4 (proline rich 4)
- RAB11FIP3 (RAB11 family interacting protein 3)
- RAB8B (RAB8B, member RAS oncogene family)
- RBL2 (RB transcriptional corepressor like 2)
- SAT1 (spermidine/spermine N1-acetyltransferase 1)
- SH3BP2 (SH3 domain binding protein 2)
- SLC2A6 (solute carrier family 2 member 6)
- SLC38A12 (solute carrier family 38 member 12)
- SLC6A8 (solute carrier family 6 member 8)
- SLC7A11 (solute carrier family 7 member 11)
- SLC7A8 (solute carrier family 7 member 8)
- SOCS1 (suppressor of cytokine signaling 1)
- SPTLC2 (serine palmitoyltransferase long chain base subunit 2)
- SREBF2 (sterol regulatory element binding transcription factor 2)
- TENT5C (terminal nucleotidyltransferase 5C)
- TET3 (tet methylcytosine dioxygenase 3)
- TLE4 (TLE family member 4, transcriptional corepressor)
- TMEM80 (transmembrane protein 80)
- TNFAIP3 (TNF alpha induced protein 3)
- TRIM2 (tripartite motif containing 2)
- TSKU (tsukushi, small leucine rich proteoglycan)
- USB1 (U6 snRNA biogenesis phosphodiesterase 1)
- ZBTB17 (zinc finger and BTB domain containing 17)
- ZC3H12A (zinc finger CCCH-type containing 12A)
- ZNF16 (zinc finger protein 16)
- ZNF750 (zinc finger protein 750)

Decreased expression (98):
- EFNA3 (ephrin A3)
- TUBA3C (tubulin alpha 3c)
- EPB41L2 (erythrocyte membrane protein band 4.1 like 2)
- ZNF227 (zinc finger protein 227)
- RNF121 (ring finger protein 121)
- PCSK7 (proprotein convertase subtilisin/kexin type 7)
- ELP4 (elongator acetyltransferase complex subunit 4)
- ADGRG2 (adhesion G protein-coupled receptor G2)
- INPP5A (inositol polyphosphate-5-phosphatase A)
- WDR76 (WD repeat domain 76)
- XK (X-linked Kx blood group antigen, Kell and VPS13A binding protein)
- LNPEP (leucyl and cystinyl aminopeptidase)
- SEH1L (SEH1 like nucleoporin)
- ZNF573 (zinc finger protein 573)
- TEDC2 (tubulin epsilon and delta complex 2)
- PTK6 (protein tyrosine kinase 6)
- DENND4A (DENN domain containing 4A)
- PRICKLE3 (prickle planar cell polarity protein 3)
- KRCC1 (lysine rich coiled-coil 1)
- FKTN (fukutin)
- ABCC6 (ATP binding cassette subfamily C member 6)
- ZNF701 (zinc finger protein 701)
- C1orf56 (chromosome 1 open reading frame 56)
- ADRA2C (adrenoceptor alpha 2C)
- TPRA1 (transmembrane protein adipocyte associated 1)
- ACAD8 (acyl-CoA dehydrogenase family member 8)
- GNB1L (G protein subunit beta 1 like)
- LRFN3 (leucine rich repeat and fibronectin type III domain containing 3)
- MVP (major vault protein)
- H1-3 (H1.3 linker histone, cluster member)
- SLC16A6 (solute carrier family 16 member 6)
- FBXW7 (F-box and WD repeat domain containing 7)
- LSM14B (LSM family member 14B)
- GDAP1 (ganglioside induced differentiation associated protein 1)
- TMEM38B (transmembrane protein 38B)
- ARHGEF16 (Rho guanine nucleotide exchange factor 16)
- KRABD4 (KRAB domain containing 4)
- TNNT1 (troponin T1, slow skeletal type)
- TRMU (tRNA mitochondrial 2-thiouridylase)
- RESF1 (retroelement silencing factor 1)
- SLC25A23 (solute carrier family 25 member 23)
- VPS33A (VPS33A core subunit of CORVET and HOPS complexes)
- IFI6 (interferon alpha inducible protein 6)
- FASTKD5 (FASTK mitochondrial RNA regulator 5)
- CAPN15 (calpain 15)
- FAM222B (family with sequence similarity 222 member B)
- HAUS6 (HAUS augmin like complex subunit 6)
- MPI (mannose phosphate isomerase)
- SMPDL3B (sphingomyelin phosphodiesterase acid like 3B)
- THNSL1 (threonine synthase like 1)
- CWC25 (CWC25 spliceosome associated protein)
- PTDSS2 (phosphatidylserine synthase 2)
- SOBP (sine oculis binding protein homolog)
- XRCC3 (X-ray repair cross complementing 3)
- FAAP100 (FA core complex associated protein 100)
- LOC730101 (uncharacterized LOC730101)
- RBM42 (RNA binding motif protein 42)
- ORC2 (origin recognition complex subunit 2)
- NUBPL (NUBP iron-sulfur cluster assembly factor, mitochondrial)
- SYCP2 (synaptonemal complex protein 2)
- BMAL2 (basic helix-loop-helix ARNT like 2)
- ZNF83 (zinc finger protein 83)
- PLXNA3 (plexin A3)
- RPS6KA4 (ribosomal protein S6 kinase A4)
- RNF2 (ring finger protein 2)
- SLC46A3 (solute carrier family 46 member 3)
- ZNF273 (zinc finger protein 273)
- MRNIP (MRN complex interacting protein)
- LMNB1 (lamin B1)
- VPS54 (VPS54 subunit of GARP complex)
- LIG4 (DNA ligase 4)
- RASSF1 (Ras association domain family member 1)
- SGK1 (serum/glucocorticoid regulated kinase 1)
- RSPH14 (radial spoke head 14 homolog)
- CA11 (carbonic anhydrase 11 (inactive))
- CISH (cytokine inducible SH2 containing protein)
- SUGP1 (SURP and G-patch domain containing 1)
- GLI3 (GLI family zinc finger 3)
- ACADSB (acyl-CoA dehydrogenase short/branched chain)
- ZNF586 (zinc finger protein 586)
- KDM5C (lysine demethylase 5C)
- PACS1 (phosphofurin acidic cluster sorting protein 1)
- RIBC2 (RIB43A domain with coiled-coils 2)
- ZNF692 (zinc finger protein 692)
- ANKZF1 (ankyrin repeat and zinc finger peptidyl tRNA hydrolase 1)
- RAD54L2 (RAD54 like 2)
- RABL6 (RAB, member RAS oncogene family like 6)
- MEFV (MEFV innate immunity regulator, pyrin)
- ZNF365 (zinc finger protein 365)
- VAV1 (vav guanine nucleotide exchange factor 1)
- KIFC1 (kinesin family member C1)
- LRRC8E (leucine rich repeat containing 8 VRAC subunit E)
- NPM3 (nucleophosmin/nucleoplasmin 3)
- DLEU2 (deleted in lymphocytic leukemia 2)
- PARPBP (PARP1 binding protein)
- CCP110 (centriolar coiled-coil protein 110)
- PALS2 (protein associated with LIN7 2, MAGUK p55 family member)
- ID1 (inhibitor of DNA binding 1)
